Organism: Homo sapiens
Source: Enrichr library LINCS L1000 Chem Pert
Set type: genes differentially expressed after treatment with a drug or compound
Resource: https://clue.io/

Up-regulated or higher (52):
ACSBG1, ACTB, ADAM17, ADRA2A, AP1M2, AP3D1, ARHGAP28, ARID4A, ARIH1, ATP2B1, ATP2C1, BAHCC1, BDH2, BMP10, C1orf35, CA4, CANX, CARMIL1, CCL5, CCR9, CD6, CDC5L, CEP85, CGREF1, CHMP3,
CLCA2, CLDN15, CLSPN, COL10A1, CPN2, DHRS7, DKK3, DYRK2, EHMT1, EPB41L2, EPOR, EXT1, FERMT2, GPR22, HDAC6, HEMK1, HNRNPH2, HTR5A, IKBKE, JPT2, MIR9-1HG, PRKAR1A, PRKAR1B, RAC2, SH3BP5,
SLC5A6, SOX4

Down-regulated or lower (49):
- ACKR2 (atypical chemokine receptor 2)
- AGGF1 (angiogenic factor with G-patch and FHA domains 1)
- AMN (amnion associated transmembrane protein)
- AP3S2 (adaptor related protein complex 3 subunit sigma 2)
- APOE (apolipoprotein E)
- APRT (adenine phosphoribosyltransferase)
- ARHGAP35 (Rho GTPase activating protein 35)
- ASGR1 (asialoglycoprotein receptor 1)
- BAD (BCL2 associated agonist of cell death)
- CACYBP (calcyclin binding protein)
- CCL22 (C-C motif chemokine ligand 22)
- CD7 (CD7 molecule)
- COL8A1 (collagen type VIII alpha 1 chain)
- DHRS2 (dehydrogenase/reductase 2)
- DOCK10 (dedicator of cytokinesis 10)
- DSG2 (desmoglein 2)
- EYA2 (EYA transcriptional coactivator and phosphatase 2)
- GGCX (gamma-glutamyl carboxylase)
- GRAMD1C (GRAM domain containing 1C)
- IGFBP1 (insulin like growth factor binding protein 1)
- IL13RA1 (interleukin 13 receptor subunit alpha 1)
- IPO7 (importin 7)
- KAZN (kazrin, periplakin interacting protein)
- L1CAM (L1 cell adhesion molecule)
- NPEPL1 (aminopeptidase like 1)
- NQO2 (N-ribosyldihydronicotinamide:quinone dehydrogenase 2)
- PLXNA1 (plexin A1)
- PPP1R14B (protein phosphatase 1 regulatory inhibitor subunit 14B)
- PRLH (prolactin releasing hormone)
- PRX (periaxin)
- RFPL2 (ret finger protein like 2)
- RNPS1 (RNA binding protein with serine rich domain 1)
- RPL18 (ribosomal protein L18)
- RREB1 (ras responsive element binding protein 1)
- SIKE1 (suppressor of IKBKE 1)
- SLC22A1 (solute carrier family 22 member 1)
- SLC3A2 (solute carrier family 3 member 2)
- SOD2 (superoxide dismutase 2)
- SPINK2 (serine peptidase inhibitor Kazal type 2)
- SRC (SRC proto-oncogene, non-receptor tyrosine kinase)
- SSTR3 (somatostatin receptor 3)
- ZNF821 (zinc finger protein 821)
- ZNF83 (zinc finger protein 83)
- ZNF862 (zinc finger protein 862)
- ZSCAN18 (zinc finger and SCAN domain containing 18)
- ZSCAN2 (zinc finger and SCAN domain containing 2)
- ZSCAN5A (zinc finger and SCAN domain containing 5A)
- ZSWIM1 (zinc finger SWIM-type containing 1)
- ZWILCH (zwilch kinetochore protein)

Gene set: CPC008 HEPG2 6H-ncgc00238537-02-10.0
